Organism: Homo sapiens
Source: Harmonizome dataset LINCS L1000 CMAP Signatures of Differentially Expressed Genes for Small Molecules
Set type: small molecule perturbation
Association: gene-small molecule associations by differential expression of gene following small molecule perturbation
Measurement: gene expression by L1000 assay

Increased expression (75):
1060P11.3, ABCC3, ABL1, ACSL1, ADIRF, ANPEP, BASP1, BHLHE41, BTG1, BTG2, C14orf132, CADM1, CBLB, CHIT1, CLU, DDIT4, DHRS3, DNAJB2, DOK5, DPP4, DSP, EFEMP1, FABP4, FHL1, FNBP1,
FTH1, FZD7, GATA3, GBP2, GPR183, H2BC8, HERPUD1, HLA-DPA1, HNRNPDL, IGFBP5, IKZF1, IL1R1, KRT14, LAMA3, LGALS3, LPL, LPXN, MT1M, MTSS1, MXI1, MXRA5, MYO6, MYOF, NEFL, NFKBIA,
NIBAN1, NR3C1, NUPR1, OPN3, PBX3, PDE4DIP, PNRC1, POSTN, PRSS21, PTGS1, RAB31, RGS1, RGS2, RSRP1, S100A10, SDC4, SLC38A2, TRD, TRDV3, TSC22D3, VEGFA, WBP1L, XIST, ZIC1, ZMIZ1

Decreased expression (80):
- ACTN1 (actinin alpha 1)
- ADGRF5 (adhesion G protein-coupled receptor F5)
- ADRB2 (adrenoceptor beta 2)
- AGTR1 (angiotensin II receptor type 1)
- ALDH3A2 (aldehyde dehydrogenase 3 family member A2)
- ARHGDIB (Rho GDP dissociation inhibitor beta)
- ASPH (aspartate beta-hydroxylase)
- ATF5 (activating transcription factor 5)
- BIRC2 (baculoviral IAP repeat containing 2)
- BMP4 (bone morphogenetic protein 4)
- CA12 (carbonic anhydrase 12)
- CAVIN2 (caveolae associated protein 2)
- CCN1 (cellular communication network factor 1)
- CCND1 (cyclin D1)
- CD24 (CD24 molecule)
- CDC25A (cell division cycle 25A)
- CEACAM5 (CEA cell adhesion molecule 5)
- CLC (Charcot-Leyden crystal galectin)
- CSTA (cystatin A)
- DERA (deoxyribose-phosphate aldolase)
- DLK1 (delta like non-canonical Notch ligand 1)
- DPYSL2 (dihydropyrimidinase like 2)
- DUSP6 (dual specificity phosphatase 6)
- ECM1 (extracellular matrix protein 1)
- EGFR (epidermal growth factor receptor)
- EIF5A (eukaryotic translation initiation factor 5A)
- EMP1 (epithelial membrane protein 1)
- ENC1 (ectodermal-neural cortex 1)
- FABP5 (fatty acid binding protein 5)
- FHL2 (four and a half LIM domains 2)
- FOS (Fos proto-oncogene, AP-1 transcription factor subunit)
- FOSL1 (FOS like 1, AP-1 transcription factor subunit)
- FXYD2 (FXYD domain containing ion transport regulator 2)
- GNG11 (G protein subunit gamma 11)
- GPX1 (glutathione peroxidase 1)
- HLA-DQA1 (major histocompatibility complex, class II, DQ alpha 1)
- HMGCS1 (3-hydroxy-3-methylglutaryl-CoA synthase 1)
- ID1 (inhibitor of DNA binding 1)
- IFITM2 (interferon induced transmembrane protein 2)
- IFITM3 (interferon induced transmembrane protein 3)
- IGL (immunoglobulin lambda locus)
- IL13RA2 (interleukin 13 receptor subunit alpha 2)
- IL1R2 (interleukin 1 receptor type 2)
- LDHB (lactate dehydrogenase B)
- LGALS3BP (galectin 3 binding protein)
- LMO2 (LIM domain only 2)
- LPAR1 (lysophosphatidic acid receptor 1)
- LTF (lactotransferrin)
- MAP7 (microtubule associated protein 7)
- NAT1 (N-acetyltransferase 1)
- NAV3 (neuron navigator 3)
- NDUFA9 (NADH:ubiquinone oxidoreductase subunit A9)
- NKX3-1 (NK3 homeobox 1)
- NOSIP (nitric oxide synthase interacting protein)
- NPEPL1 (aminopeptidase like 1)
- NPY1R (neuropeptide Y receptor Y1)
- NT5DC2 (5'-nucleotidase domain containing 2)
- NTS (neurotensin)
- NUP98 (nucleoporin 98 and 96 precursor)
- PHLDA2 (pleckstrin homology like domain family A member 2)
- PLAC8 (placenta associated 8)
- PPP2R3C (protein phosphatase 2 regulatory subunit B''gamma)
- RBM3 (RNA binding motif protein 3)
- RIN2 (Ras and Rab interactor 2)
- SERPINA1 (serpin family A member 1)
- SPRED2 (sprouty related EVH1 domain containing 2)
- SPRR3 (small proline rich protein 3)
- STEAP1 (STEAP family member 1)
- SYT1 (synaptotagmin 1)
- TBP (TATA-box binding protein)
- TCIM (transcriptional and immune response regulator)
- TCN1 (transcobalamin 1)
- TFF1 (trefoil factor 1)
- TFF3 (trefoil factor 3)
- TIGAR (TP53 induced glycolysis regulatory phosphatase)
- TIMM9 (translocase of inner mitochondrial membrane 9)
- TPD52L2 (TPD52 like 2)
- TXNDC9 (thioredoxin domain containing 9)
- UBE2S (ubiquitin conjugating enzyme E2 S)
- YWHAE (tyrosine 3-monooxygenase/tryptophan 5-monooxygenase activation protein epsilon)

Gene set: BRD-K02708799_GSK-1059615_MDAMB231_3_h_10_um
